# STK17B

Organism: Homo sapiens
Source: Harmonizome dataset LINCS L1000 CMAP CRISPR Knockout Consensus Signatures
Set type: gene perturbation
Association: gene-gene associations by differential expression of gene A following perturbation of gene B
Measurement: gene expression by L1000 assay

serine/threonine kinase 17b.  (NCBI Entrez Gene Database, 9262)

Increased expression (249):
RPS4Y1, NUSAP1, ANPEP, PUF60, SORL1, PROM1, FNBP1, ID1, BIRC2, SERPINE2, AOX1, SRPX, MCOLN1, PER3, ARHGEF10, PXMP2, NR2F1, TSPAN8, FABP4, PPARG, FLRT3, MGLL, NFIB, NR2F2, SORD,
VDAC1, CD36, CDC20, AKAP12, SPEN, LGALS13, GNAS, ID3, OXTR, CXCL12, STK10, CENPF, FZD7, KAT6B, TYMS, SLC35F2, GALNT14, AKR1C2, TFPI2, ASRGL1, MAL, XPO7, HMGCS1, PCOLCE2, IGFBP2,
MAGED1, SPARC, CHRDL1, ALDH1A1, DMD, CYC1, DMTF1, KIF14, QPRT, DDX42, MFAP3L, TRIM14, UBE2E3, NEFH, GAS1, GPX3, AKR1C1, MSMB, PLEC, PEG10, RRAGD, AKR1C3, LAMA3, IFI44L, ARID4A,
LIG1, ABCC4, TUBB4B, IMPA2, KCNK1, DEFB1, CLPX, HSDL2, HOXB2, TIAM1, EIF1AY, CDCA4, CDKN1B, NSD2, TSPAN12, ADGRG2, ARG1, ACTA2, ANXA6, TUBB2A, MACF1, JADE2, NPY, CALML5, DHCR7,
INAVA, MYH10, PTPN13, DYNC1H1, RTN3, DHRS7, ADI1, HTR2B, PLK1, EIF5, OAS1, IFIT1, PTPN3, PURA, MPDZ, FHL1, MAVS, SELE, SLC44A4, NQO2, BHMT2, CDH2, MACIR, ITPRID2, GPI,
KDM5D, CPS1, CYP26B1, HEY1, RPS5, PCK1, ADH1B, ID4, ESD, ACAT1, C8orf33, TADA2A, FGFR1, MGAT4B, SLC1A1, AKR1B10, PLXNB2, HLTF, CYBA, CRISP3, NR1D2, TJP2, GLRX5, PSAT1, MKI67,
SRM, MTMR4, AHI1, MEIS1, TBC1D31, GNB2, YBX3, CRISPLD2, ITSN1, CLIP2, SPRY4, HOXA5, FABP7, TNS1, AOC3, SMCO4, PDLIM2, NID1, ELOVL4, SSH1, PKD1P1, RAB3B, FOXC1, JAM2, LGALS3BP,
SLC47A1, BLTP2, SLC75A1, SCRIB, ADD3, MTHFD1, CD99, UBE2S, BAG3, CYTL1, PTBP1, IGF1, EEF1D, ODAM, IRAK1, LARP1, HS3ST2, OXA1L, CTSV, CTNNAL1, GRB14, FAM193A, CCP110, RALBP1, TPX2,
LORICRIN, ZNF185, SRSF5, TAF9B, AGL, PPARGC1A, HOXB6, FZD4, RPN2, KIF1B, SLIT2, PLAGL1, ARPC1A, BDNF, CITED2, SGCE, VANGL1, COQ8A, TSEN2, SERPINB3, KMT2A, FMO2, NAP1L2, KBTBD11, TACC3,
CLDN10, AKT1, SERPINB4, LPIN1, CEP63, KL, NME4, SIDT2, ADD1, TIMP4, SLC20A1, MYO1C, TYRP1, RPIA, AHNAK2, C14orf132, HERC5, RIDA, UQCRC1, TEX261, JAK1, POLR3G, CYBRD1, CROCCP2

Decreased expression (250):
SERPINA1, CHI3L1, XIC, MMP9, ARPP19, GZMA, GBP1, CXCL10, GJA1, LYN, MMP11, TPST2, PTPRE, ANKRD10, ISG20, CCL20, RUBCNL, GBP2, RNASE6, TMEM158, CXCL9, IL1RN, ITGAM, IKBKE, SDC2,
STC2, PLAAT4, TPM4, SAT1, HNMT, GNLY, PSTPIP2, AREG, KRT15, IDO1, IL7R, MMP12, CXCL11, GABRP, APOC1, KCNJ2, CTSH, KRT13, PLS3, CCL4, ARNT2, ALOX5AP, AMIGO2, POSTN, CRABP1,
PRAME, GRIA2, VEGFA, RTN2, CPQ, SPINK1, GRN, SCGB1D2, SOD2, TPD52L1, ORM1, RGS4, PENK, PTPRO, RNF19B, CYP4B1, IL32, ZNF395, SCPEP1, KIAA0040, CFB, ITGB7, LTB, MT1M, FKBP4,
IL10RA, LXN, IPO13, GLUL, SCD5, ADAMDEC1, SERPINB1, KRT81, CTSB, SOCS1, GSAP, PDLIM4, ARPP21, SELENBP1, NRGN, NTRK2, CYP2B6, TFF3, TSPAN13, LHFPL2, CHI3L2, CCL5, GPX2, F12, SFRP4,
MKNK1, FCRL2, ESR1, SLC38A1, CYBB, FOSL2, GPNMB, CFI, TNFSF4, C1orf54, SLC5A6, GZMB, ETS1, CA12, CHST2, UXT, CD3D, PDE8B, HOPX, EVI2A, WEE1, MCL1, FOXO1, GLIPR1, CTNNB1,
CA11, CALR, TWF1, S100A8, CACNA1A, GPR88, APOBEC3G, RGCC, LGALS2, SOX2, TMEM14A, HOMER2, ATP2B1, FCER1G, GABBR1, SNAI2, TG, SCGB2A1, SERPINI1, CSTA, STAT4, TNNT1, HCP5, MT1F, PRF1,
SLN, MAFF, VTCN1, KRT19, CLDN7, CORO1C, CLEC5A, CRIP1, RNASE1, S100A10, DIPK1A, TERT, TTR, MINK1, ARF3, FILIP1L, CXCL8, ALB, ATF3, TMEM165, ACTC1, PEG3, PELI1, GZMK, TRPS1,
SRPX2, COL5A2, ENC1, CDK17, LSP1, CCR2, NUPR1, HPRT1, GCH1, ISLR, ANO3, H2AC8, FGG, TMEM176B, STC1, TGM2, PHLDA2, TNNI2, RGS13, ENPP4, PRKAR2B, CRABP2, S100A6, TMEM176A, C1QA,
OPHN1, CHMP5, BIK, IRF8, SERPINF1, DCK, APOH, FMOD, HIPK3, TYROBP, GCLC, PLPP2, GIMAP4, ARMCX3, IRF6, FADS3, MAFB, ZNF721, MS4A1, FPR1, SAMSN1, MLLT3, STK26, NEDD9, ARID4B,
FZD1, BTG3, SGK1, MXRA7, CYP27B1, PRDX2, PLAUR, CTSK, GNS, H1-2, TCTN2, PDGFRA, WSB1, PDCD10, MS4A6A, PLA2G4A, LYZ, PLK2, ACSL5, STK38L, MAP4K4, CTSS, XCL1, SLC2A6, RNF6

Link: https://ncbi.nlm.nih.gov/gene/9262
